Set: Elucidate Function Rorc Rorgamma GSE74981 7
Species: Homo sapiens
Database: Enrichr library RNAseq Automatic GEO Signatures Human
Study: GSE74981
Set type: genes differentially expressed between conditions of a GEO RNA-seq study

Up-regulated or higher (250):
ABCA12, ABHD14B, ACAT1, ACAT2, ACBD3, ACSL1, ADAMTS15, ADD3, ADIRF, AGRN, AHNAK2, ALCAM, ALDH2, ALDH3A2, ANLN, ARG2, ARHGEF2, ARL6IP1, ARPIN, ASPH, ATAD1, ATXN1, AZGP1, BAIAP2, BKGD,
BST2, BTBD6, CA8, CADM1, CAPN2, CASC3, CD2AP, CD46, CD82, CDK16, CENPF, CEP57, CEP70, CLDN3, CLIC3, CNN2, CNOT12, COASY, CPD, CPE, CRABP2, CRYBG1, CSTF2T, CTDSPL, CXCL12,
DERA, DLAT, DLG5, DMPK, DNALI1, DPP7, DSG2, DUSP3, ECI2, ECT2, EFEMP1, EFHD1, EHD1, EHF, EHHADH, EIF2S3, EIF3H, EIF4A2, ELF5, ENAH, ENPP5, EPHB3, ERLIN2, ETFDH, EVPL,
EXPH5, FXR1, GGPS1, GGT6, GNB4, GOLM1, GOT1, GPR157, GPX4, GSDMD, HDAC5, HLA-B, HLA-C, HMMR, HSD17B12, HSDL2, HSPA4L, HYLS1, IER3, IK, IL6ST, IMPDH2, INTS1, IRF6, JUP,
LAMB1, LBR, LGALS1, LGALS3BP, LIMA1, LMNA, LMO7, LRIG1, LRP11, LRSAM1, LURAP1L, LZTS2, MAGED1, MANBA, MAPK13, MARCHF8, MCCC1, MFN1, MGP, MINK1, MKNK2, MPP2, MRPL47, MRPS16, MTG2,
MYBL1, MYH9, MYO1C, NBL1, NDUFB5, NDUFS2, NECTIN4, NEK2, NEK9, NEURL1B, NIPSNAP2, NLRP2, NME3, NME4, NNT, NPEPPS, OBSCN, OLFM1, OPTN, OSBP, OSBPL5, PALLD, PDCD4, PDHB, PDZD2,
PEG10, PEX6, PFKFB2, PGR, PITX1, PLAAT3, PLEC, PLOD2, PLP2, PNPLA6, POGLUT3, POLDIP2, POLR2H, PPFIA3, PPP2R5A, PRKAG1, PRSS8, PTGR1, PTK7, PTTG1, PXMP4, QARS, RAB11FIP1, RAB11FIP4, RBCK1,
RCN1, RDX, REEP6, RHOT1, RIC8A, RNH1, RNPEP, RPL19, RPL26, RPL27, RPS20, RPS24, RPS6KC1, RTKN, SACK1D, SAT1, SCNN1A, SDHD, SEC22C, SEC24C, SELENOP, SGK3, SGPP1, SHOC2, SIDT2,
SIGMAR1, SLC16A3, SLC7A5, SMCR8, SNAP47, SNCG, SNX19, SORL1, SPAG5, SPINT1, SPTBN2, SSRP1, ST14, STAT3, STAT6, SULF1, SUN2, SUZ12, TAP1, TENT5B, TGFB3, TGFBR1, TIMM23, TIMP2, TJP3,
TLCD2, TM7SF2, TMBIM1, TMC6, TMEM184B, TMEM230, TMPRSS13, TMT1A, TNFAIP1, TNIK, TP53I3, TRIM16L, TSNAX, TTC38, TTC39A, TVP23B, UBE2L6, UNC13D, VAV3, VCL, WBP2, WDR45B, WIPI1, XYLT2, YAP1

Down-regulated or lower (250):
ABAT, ABCG1, ADCY1, ADGRV1, AKAP11, ALMS1, AMIGO2, AP4B1, AP4E1, APBB2, APPBP2, ARFGEF3, ARL5B, ARPP19, ATMIN, ATP11B, ATP1A1, ATP2C2, ATP9A, ATRX, ATXN7, BANF1, BCAS2, BCAS3, BCL2,
BMP7, BOD1, BPTF, BRCA2, BRI3BP, BRIP1, BZW1, C1orf21, C6orf141, CASP8AP2, CCDC170, CCND1, CD276, CD47, CDK2AP1, CDKN1A, CDYL2, CEP15, CHD2, CHD6, CHST15, CLSTN2, CLTC, CNOT7, COG3,
COL12A1, COL18A1, COX6C, CSDE1, CUX1, CYRIB, DCLRE1B, DGKH, DHRS2, DHX40, DKK1, DNAJA1, DNAJC15, DNPEP, DYNLT3, E2F6, EEIG2, EFR3B, EIF3B, ELF1, EPB41L5, ESYT2, EVL, FAT1, FLNA,
FREM2, FUT8, GABPB1, GAN, GSTM3, GTF3A, HEATR6, HIPK1, HMGB1, HMGN1, HNRNPAB, HOMER2, HSPH1, HTATSF1, IDH3A, IDS, IGSF3, INTS2, IRAK1, ISOC1, KMT2C, KRT18, KRT8, LARP4, LEO1,
LONRF2, LRATD2, LRP8, LRRC58, MACF1, MAN1A2, MBNL3, MBTPS1, MCFD2, MCL1, MDN1, MED13, METRN, MGAT4A, MMP16, MSI2, MYB, MYC, MYL12A, MYL12B, MYO1B, MYO5C, NAA16, NCOA3, NDUFA1,
NGRN, NHLRC2, NPNT, NPY1R, NRAS, NRIP1, OBSL1, OSBPL8, PARD6B, PARP4, PCDHA10, PCSK6, PDIA4, PDIA6, PDS5B, PDXK, PDZK1, PFDN4, PFN2, PHIP, PHTF1, PIK3R1, PLCG1, PLXDC2, PMEPA1,
PPM1D, PRMT6, PRR11, PRRC2C, PSMD6, PTPMT1, PTPRG, RAD51C, RAP2C, RBBP4, RBPJ, REL, RET, RETREG1, REV3L, RFC3, RHOBTB3, RIF1, RNF43, RNF6, RP11-382A20.3, RPL9P8, RPS6KB1, RSBN1, S100A14,
SACS, SCAF11, SEC22B, SEMA3C, SEMA4C, SF3B3, SIDT1, SIKE1, SLC12A2, SLC1A5, SLC25A15, SLC25A24, SLC38A1, SLC38A2, SLC39A6, SLC7A2, SON, SPATA13, SPPL2A, SPTSSB, SQLE, SSR4, STAG2, STC1, STC2,
STK26, SULF2, SYDE2, SYNCRIP, SYNE2, SYTL2, SYTL5, TBC1D9, TBX2, TCEAL4, TET2, TFF1, THBS1, THOC7, TLK2, TMEM64, TMEM65, TMOD3, TMTC1, TNFRSF12A, TOP1, TPD52L1, TPM4, TPT1, TRIM33,
TRIM37, TRMT2B, TRPM7, TSKU, TTF2, TTL, TUBD1, TXNIP, UBL3, UGDH, USP12, USP32, USP8, VAMP7, VANGL1, VAPB, VMP1, VPS13B, WDR1, XIAP, XPO4, YBX1, ZC3H13, ZMYND8, ZNF217
